Organism: Homo sapiens
Source: Enrichr library LINCS L1000 Chem Pert
Set type: genes differentially expressed after treatment with a drug or compound
Resource: https://clue.io/

Up-regulated or higher (37):
- ABHD4 (abhydrolase domain containing 4, N-acyl phospholipase B)
- ARL4A (ARF like GTPase 4A)
- ATF3 (activating transcription factor 3)
- BST2 (bone marrow stromal cell antigen 2)
- CCN2 (cellular communication network factor 2)
- CFH (complement factor H)
- CTSK (cathepsin K)
- CXCL14 (C-X-C motif chemokine ligand 14)
- DDIT4 (DNA damage inducible transcript 4)
- DKK1 (dickkopf Wnt signaling pathway inhibitor 1)
- DNAJB1 (DnaJ heat shock protein family (Hsp40) member B1)
- DNAJB2 (DnaJ heat shock protein family (Hsp40) member B2)
- EFEMP1 (EGF-like fibulin extracellular matrix protein 1)
- EPHA3 (EPH receptor A3)
- FRZB (frizzled related protein)
- GDF15 (growth differentiation factor 15)
- GPX3 (glutathione peroxidase 3)
- HMOX1 (heme oxygenase 1)
- HOXC10 (homeobox C10)
- HSPA8 (heat shock protein family A (Hsp70) member 8)
- HSPH1 (heat shock protein family H (Hsp110) member 1)
- JUN (Jun proto-oncogene, AP-1 transcription factor subunit)
- LYPD1 (LY6/PLAUR domain containing 1)
- MAFB (MAF bZIP transcription factor B)
- MAPK13 (mitogen-activated protein kinase 13)
- NELL2 (neural EGFL like 2)
- PECAM1 (platelet and endothelial cell adhesion molecule 1)
- PIR (pirin)
- PLAT (plasminogen activator, tissue type)
- PMAIP1 (phorbol-12-myristate-13-acetate-induced protein 1)
- RAB8A (RAB8A, member RAS oncogene family)
- RNASE1 (ribonuclease A family member 1, pancreatic)
- S100P (S100 calcium binding protein P)
- SAT1 (spermidine/spermine N1-acetyltransferase 1)
- SLC7A11 (solute carrier family 7 member 11)
- SORD (sorbitol dehydrogenase)
- TNNT1 (troponin T1, slow skeletal type)

Down-regulated or lower (33):
ABR, BEX1, BLNK, C14orf132, CX3CL1, DCT, DDX3Y, ENPP2, FAS, GEM, GRIA2, HLA-F, IGHM, LPXN, LRIG1, LSP1, LTF, MEIS2, NRIP3, OXTR, PIP, PSMB8, PSMB9, RTN1, SERPINB2,
SFTPA2, SFTPB, SH3BGRL, SLC26A2, SLC38A1, SNAP25, TAP1, TF

Gene list: LJP006 MCF7 3H-radicicol-3.33
